Gene list: CPC016 HEPG2 6H-ag 592-10.0
Species: Homo sapiens
Database: Enrichr library LINCS L1000 Chem Pert
Set type: genes differentially expressed after treatment with a drug or compound
Resource: https://clue.io/

Up-regulated or higher (47):
- ADCY2 (adenylate cyclase 2)
- ADH5 (alcohol dehydrogenase 5 (class III), chi polypeptide)
- AICDA (activation induced cytidine deaminase)
- ALPG (alkaline phosphatase, germ cell)
- APC2 (APC regulator of Wnt signaling pathway 2)
- APOC4 (apolipoprotein C4)
- APOOL (apolipoprotein O like)
- ASB4 (ankyrin repeat and SOCS box containing 4)
- ASGR2 (asialoglycoprotein receptor 2)
- ASRGL1 (asparaginase and isoaspartyl peptidase 1)
- ATRAID (all-trans retinoic acid induced differentiation factor)
- BCAM (basal cell adhesion molecule (Lutheran blood group))
- BRD3OS (BRD3 opposite strand)
- C5 (complement C5)
- CASKIN2 (CASK interacting protein 2)
- CDHR1 (cadherin related family member 1)
- CFAP68 (cilia and flagella associated protein 68)
- CUL4B (cullin 4B)
- CYP2A7 (cytochrome P450 family 2 subfamily A member 7)
- DEFB1 (defensin beta 1)
- DTL (denticleless E3 ubiquitin protein ligase adapter)
- ERLIN1 (ER lipid raft associated 1)
- FLJ42627 (uncharacterized LOC645644)
- FOXG1 (forkhead box G1)
- GRN (granulin precursor)
- HLF (HLF transcription factor, PAR bZIP family member)
- HLTF (helicase like transcription factor)
- HNRNPA3 (heterogeneous nuclear ribonucleoprotein A3)
- HSPH1 (heat shock protein family H (Hsp110) member 1)
- INTS9 (integrator complex subunit 9)
- IPO9 (importin 9)
- ISYNA1 (inositol-3-phosphate synthase 1)
- ITGB4 (integrin subunit beta 4)
- JPT2 (Jupiter microtubule associated homolog 2)
- MELK (maternal embryonic leucine zipper kinase)
- NKAPD1 (NKAP domain containing 1)
- OR10J1 (olfactory receptor family 10 subfamily J member 1)
- PTK2B (protein tyrosine kinase 2 beta)
- PWP1 (PWP1 homolog, endonuclein)
- RBM15B (RNA binding motif protein 15B)
- SIRT3 (sirtuin 3)
- SKIC2 (SKI2 subunit of superkiller complex)
- SLC5A6 (solute carrier family 5 member 6)
- TIMM22 (translocase of inner mitochondrial membrane 22)
- ZC3H7B (zinc finger CCCH-type containing 7B)
- ZNF821 (zinc finger protein 821)
- ZNF83 (zinc finger protein 83)

Down-regulated or lower (17):
CYFIP2, GATA3, DSN1, HAVCR1, NALF2, NRP1, DAG1, BDH2, CD7, DTNA, TMCO1, GOLGA2, CDK13, BCAT1, HTR3A, ERLIN1, EPHA3
